# Tamibarotene

Organism: Homo sapiens
Source: Harmonizome dataset DeepCoverMOA Drug Mechanisms of Action
Set type: drug perturbation
Association: gene-small molecule associations by differential expression of gene following small molecule perturbation
Measurement: protein expression by mass spectrometry

A tetralin that has formula C22H25NO3. (Chemical Entities of Biological Interest Ontology, CHEBI_32181)

High expression (98):
MYH7 TTLL4 MT1X ELF3 KLK6 TINAGL1 CNTNAP4 PLXNA3 ENO3 LTBP3 SIVA1 DHRS3 CBX3 SNRPD1 IGFBP6 PUDP CYP24A1 WARS2 PDSS1 ANGPTL4 COA5 CEP63 TPM1 GNPAT SLC25A39
MACC1 SERF2 H2AC18 H1-2 RPS20 VSIR FAU SMAD3 SIRAL1 HAS3 HMGCR IL6ST H1-4 MDK ENO1 AKAP6 PRELID3B PKLR C19orf25 ITFG2 DUSP5 GLI4 IL17RB MAGEF1 MINDY2
PPIA EPB41L1 ZNF724 WSB1 FOXC1 RFFL PTGES LARP6 AP1S2 TIAM1 TMEM131L PMF1 SKIL ZNF16 CCDC28A DNAH6 PFKFB4 SMAD1 WNT10B LIPH FADD ZNRF1 LTBP1 PSEN2 RPL34
TMEM14C MAPKAPK5 TJAP1 LINGO1 ACTB HERC6 CARD10 FSAF1 NDUFA2 ADAM19 APOBEC3B SNX25 RPL28 PLEKHA7 ISCA2 ATP9A HOXB9 RGN RPS9 KDM3A NDUFS6 EHF AGFG2

Low expression (100):
TAFAZZIN AZGP1 SYN2 HRH1 DNAH12 PHACTR2 DEDD2 CRABP2 C1orf50 MOSPD3 ALPK3 NR4A2 PLEKHG5 SERPINE1 USP27X MCL1 PIP MPV17L2 NLRP1 AXL FTL SH3TC2 FBXO31 GPATCH3 ZNF561
PLEKHA6 GAS6 DNAH8 PPP1R14C PTPN21 ALDH1L2 MYH3 TAF9B SLC2A3 CDKN1A SARDH DOLPP1 IRAK2 IGSF8 SYNPO FTH1 PLEKHB1 RASA4 ZNF646 ABCD1 VAMP8 NT5E IFITM3 SLC38A2 KIFC3
PTBP1 PBX3 CCDC66 PLA2G6 PDP2 NABP2 SETD5 DIP2C BORCS6 HEBP2 RPGR NMNAT3 PTTG1IP WWC2 MAFF MED28 SAYSD1 PHF1 CYP1A1 FAM219A LAMB3 PKHD1L1 HBA1 KDELR3 SGCB
ABCC10 PRDM4 XTBD1 VPS37A TNS2 SLC25A16 ACSM3 ZC3HAV1 BMP4 TGFB1 RAB6D SCARB2 MARCKS ERBB4 DMAC2L NR2F2 HECW1 S100A14 GPATCH2 DUSP4 NEB ANKRD10 TBC1D13 RABAC1 EEPD1

Link: https://pubchem.ncbi.nlm.nih.gov/compound/108143
